Organism: Homo sapiens
Source: Enrichr library LINCS L1000 Chem Pert
Set type: genes differentially expressed after treatment with a drug or compound
Resource: https://clue.io/

Up-regulated or higher (151):
ACOT9, ADCY2, AGRN, AKIRIN2-AS1, AKR1A1, ALPG, AMMECR1, ANGPT2, ANK2, ANKRD12, AP2S1, APOF, ARFIP2, ARHGAP19, ARHGAP25, ARHGEF16, ARHGEF6, ARID1A, ARID4B, ASAH1, ATG12, ATP2A3, ATP2B4, ATP9A, BABAM2,
BCAP29, BDKRB2, BLOC1S1, BMP8B, BNIP3L, BRAP, BRCA2, C6orf62, CAND1, CAPN10, CAPN3, CCL5, CCND2, CCR1, CCT8L2, CCZ1, CD207, CD40, CD53, CD55, CD81, CDK10, CENPN, CEP57, CHMP5,
CIRBP, CLBA1, CLN3, CLN8, COG2, COPE, CPNE3, CPNE6, CRB1, CREB3L1, CSTF1, CXCR1, CXCR3, CYTH2, DGCR6L, DHX9, DLG4, DNAJC9, DSE, DUSP3, DYNC1LI2, DYRK1B, ECEL1, EGFR, EHMT1,
EPB41L1, ERBB3, ERG, ERG28, ERLIN1, ETV2, FAM234B, FMO2, FPGS, FPR3, GALNT10, GLO1, GLP2R, GNAT1, GOLGA2, GPR22, GTSE1, GUF1, H2AC11, H4C1, H4C4, HAX1, HDC, HEMK1, HESX1,
HIF3A, HNF4G, HSD17B14, IDH2, IFNA2, IFRD1, IFT46, IGFBP1, IGFBP2, IGHA1, INHBE, ISL1, ITGAM, KCNJ3, KIAA0485, KIF20A, KIF25, KLHL25, LARP1, LBR, MAP1A, MKNK1, NPR2, NRG1, NUP214,
NVL, OTUB1, PAWR, PDS5A, PGGHG, PLP2, PMS2P3, PPID, PRKX, PRLR, RAB11FIP2, RAD51B, RERGL, RETREG2, RPS16, SHTN1, SLC35A1, SYK, TMEM258, TPI1, TSSK2, UCP3, WWC2, YME1L1, ZNF787,
ZNHIT3

Down-regulated or lower (159):
ABHD17A, ACOT7, ACSL3, ADGRE5, ADSL, AIM2, ALDH9A1, ALDOA, ANKRA2, AOX1, AP2B1, APBA2, ARHGAP29, ARID4B, ARMC6, ARMH3, ASIC3, ATF5, ATP1B1, ATP2B1, ATP6V0E1, ATRAID, ATXN2L, BAD, BATF,
BBIP1, BCKDHB, BECN1, BEX4, BLTP1, BTD, C19orf53, C2CD2L, CACNB2, CALHM2, CATSPERZ, CBX8, CCDC40, CCL17, CCL8, CD80, CDC42EP4, CDK13, CDK5RAP2, CDX4, CEBPZ, CENPC, CEP43, CEP76, CETN3,
CFAP410, CFAP68, CFLAR, CHEK1, CHIC2, CHRNA5, CHRNE, CIAPIN1, CILP, CLEC1B, COL4A3, COL4A6, COPS8, CPED1, CST6, CTAG2, CTNNAL1, CTNND1, CTSD, CTSE, CTTN, CYP2A6, DAXX, DFFB, DHFR,
DHX29, DOK4, DYNLT3, ELF4, EML3, ENOPH1, EPRS1, ESRRA, ETHE1, EVA1B, EXOSC5, EXTL1, F11, FAM193B, FANCI, FASTKD5, FBN2, FBXL18, FBXO40, FCMR, FGF2, FKBP14, FXYD7, G3BP2, GATA1,
GATA3, GFPT1, GGA2, GLS, GNL3L, GPR65, GRB14, GRIA3, GRIN1, GRK3, HAVCR1, HEG1, HFE, HOOK1, HTR2C, IARS2, ICA1, ID2, IDS, IGF2BP2, IGF2R, IGHM, JADE2, KCNMA1, KLHL21,
LHFPL6, LMO4, MAGI1, NALF2, NAXD, NRIP1, NUDT21, NUP160, PAICS, PIK3R3, PKLR, PSG3, PWP1, RAD9A, RB1, RETREG1, RFC2, SCP2, SGCB, SLC25A13, SLF2, SMAD3, STAC, STX4, TBX19,
TLE1, TRAM2, TSPAN4, TXNRD1, USP7, VPS51, WASHC3, WNT6, ZNF329

Gene set: CPC006 CL34 6H-prostaglandin a1-1.0
